Organism: Homo sapiens
Source: Harmonizome dataset CM4AI KOLF21J CRISPRi Gene Perturbation Atlas
Set type: gene perturbation
Association: gene-gene perturbation associations by differential expression of gene A following perturbation of gene B
Measurement: gene expression by RNA-seq

Increased expression (236):
CHADL, KRT26, NOD2, LRRC56, DSG3, SULT1A4, PBOV1, PLXNB3, GIMAP2, TNIP3, MITF, GLUD2, ZEB2, AKR7L, AKAP14, DUXB, ALOX15, SLC46A2, IGFL3, BSND, TMEM176B, MAGEA2, RFPL3, TRPV3, HAS1,
NPC1L1, CLEC2A, SPINT4, KIF12, GALNT5, POPDC2, CHRDL2, IL17B, CEACAM21, SGCA, CHRNB3, ETV7, PTGER1, LRRC10B, DLL4, GNG13, ADRB3, ATOH7, TRPC5OS, SULT6B1, MYO1G, OR51I2, MYBPHL, IRF2-DT, ALPG,
VSIR, RAG1, FOXN4, ABCC11, FCMR, SPATA25, GCSAM, GATA4, HTD2, GMCL2, DNAI7, CIMAP1D, C1orf202, SMIM35, MINDY4B, EZHIP, CFAP276, MEIOSIN, TEX46, RNF227, GATA6, SYT15, CDKL4, TEX101, CLDN2,
PTPRH, NKX2-5, ELAVL4, OR2A25, HRH1, HMGCLL1, RHOXF2B, TNFRSF14, DAO, CATSPERH, ASIC4, GPR85, C7orf57, SBSN, CELA2A, MS4A13, KCNT1, GZMM, AWAT2, CD6, CT55, FAM209A, MUCL1, VWA3B, DSC1,
PRSS55, CHI3L2, DHH, AGR2, RAB3IL1, C9orf57, ZCCHC12, NUTM2F, NUTM2D, PMP2, PAGE4, NPBWR1, CST1, DNAJB13, TMEM132E, LRRC43, EHF, KRT3, KNCN, TFAP2A, VAX2, CDHR5, LCN9, ALAS2, TRADD,
DDX4, PIK3C2G, OR14J1, TCAP, RTN4RL1, LGALS14, KLHL10, GPR149, CCNO, CD1D, AMDHD1, WNT10B, PGPEP1L, ANGPTL6, MZB1, ITGAM, DLX3, STMND1, EGR2, ROM1, ASTL, VTCN1, PXT1, IBSP, TBX1,
RERGL, UTS2R, BSPH1, SLC4A1, CRYBA1, NAT16, SULT1C3, CDKN3, TAB3, NKPD1, ZNF581, NMRK2, GEMIN7, CHLSN, ZC3H8, IRAG1, SFRP4, NPIPB9, GABRG1, C22orf15, GAB3, FLT3LG, UQCRB, SLC36A4, PSMA1,
TTF2, CAGE1, ULBP3, C1orf105, FREM2, EMP1, LTF, KCNH3, ZNF700, AP2B1, TNK2, MNT, LRP11, NEK2, SLC22A16, PAPOLG, SLC35A4, CCDC150, ATP5PO, GPATCH2L, WDR36, FKBP5, TAF13, VKORC1L1, SIKE1,
GNB5, SEC22B, ZNF223, ZFP69B, SMDT1, SNRPB2, CENPVL3, CREB3L4, OSBP, KRT7, SSH3, SNCA, CDCA7L, MBD3, GSN, TMED3, MSMO1, ADPRS, NAE1, TIMP1, ATF1, CORO7, C6orf132, CDH23, YIPF4,
PITHD1, PLCXD1, WHR1, SYNCRIP, PUM1, SLC35A3, ETS2, PDE1C, CNFN, DEDD2, P4HTM

Decreased expression (121):
ZNF563, RNASE4, SCN3B, CLIC2, VMAC, ACBD7, CDH12, CYP2C18, MYL3, F11, CACNG1, FAM163A, MPL, SULT2B1, SHBG, PPP1R3G, KCNJ15, ARHGAP20, ABCA12, LPAR5, TDRD6, PTGER3, LYST, CD79B, FAM186A,
NTN5, PRTN3, AANAT, GPAT3, CFAP65, AGA-DT, NPM2, KLHL31, GLB1L2, CCDC183, TNFRSF6B, CYP2A13, LIPH, HTR6, KLRF1, PDE6G, ABCC3, MSR1, CPEB2, GPSM3, ABCB4, TBCD, SLC12A7, MYO5B, STK33,
RARRES2, DNAH7, EFHC2, TMEM140, ADGRA3, C5, GRIN2A, GHDC, IRGQ, GRIN2B, FEZF1, VSTM2L, DDX56, ESS2, TMEM14B, RRAGD, RRP1, LETM2, LOC122526780, SMIM24, TNRC6A, FAM91A1, ZNF469, ZNF658, CDK20,
TMTC3, AAMP, CAPN15, ZBTB37, MXRA8, GKAP1, WEE1, UBLCP1, TONSL, TRMT5, CEP152, RND3, STARD4, NAMPT, PPP1R3D, DNAI2, ARFIP2, ALDH4A1, LSMEM2, GRK4, SOX15, DAPK1, EMILIN2, TMEM245, GABRR1,
ARMCX6, LGR6, BTN3A2, WFDC2, SLC31A1, ARHGAP35, EDIL3, CERS6, RHBDL1, ANAPC2, NCOA6, NEIL1, NCK1, INVS, ENTPD7, TCEANC2, RBX1, TMEM253, C5orf34, RPRD2, MYO9A

Gene list: CD177
CD177 molecule. This gene encodes a glycosyl-phosphatidylinositol (GPI)-linked cell surface glycoprotein that plays a role in neutrophil activation. The protein can bind platelet endothelial cell adhesion molecule-1 and function in neutrophil transmigration. Mutations in this gene are associated with myeloproliferative diseases. Over-expression of this gene has been found in patients with polycythemia rubra vera. Autoantibodies against the protein may result in pulmonary transfusion reactions, and it may be involved in Wegener's granulomatosis. A related pseudogene, which is adjacent to this gene on chromosome 19, has been identified. [provided by RefSeq, Apr 2014] (NCBI Entrez Gene Database, 57126)
